Organism: Homo sapiens
Source: Harmonizome dataset LINCS L1000 CMAP Signatures of Differentially Expressed Genes for Small Molecules
Set type: small molecule perturbation
Association: gene-small molecule associations by differential expression of gene following small molecule perturbation
Measurement: gene expression by L1000 assay

Increased expression (103):
- 1060P11.3
- ABCB6 (ATP binding cassette subfamily B member 6 (LAN blood group))
- ABHD4 (abhydrolase domain containing 4, N-acyl phospholipase B)
- ACSM3 (acyl-CoA synthetase medium chain family member 3)
- ACTN1 (actinin alpha 1)
- ADM (adrenomedullin)
- AKR1B10 (aldo-keto reductase family 1 member B10)
- AKR1C1 (aldo-keto reductase family 1 member C1)
- AKR1C2 (aldo-keto reductase family 1 member C2)
- AKR1C3 (aldo-keto reductase family 1 member C3)
- ALDH2 (aldehyde dehydrogenase 2 family member)
- ALDH3A1 (aldehyde dehydrogenase 3 family member A1)
- ASNS (asparagine synthetase (glutamine-hydrolyzing))
- ATF3 (activating transcription factor 3)
- ATF4 (activating transcription factor 4)
- BTG1 (BTG anti-proliferation factor 1)
- CACYBP (calcyclin binding protein)
- CBR3 (carbonyl reductase 3)
- CRYAB (crystallin alpha B)
- CXCL8 (C-X-C motif chemokine ligand 8)
- CYP1B1 (cytochrome P450 family 1 subfamily B member 1)
- DDIT3 (DNA damage inducible transcript 3)
- DDIT4 (DNA damage inducible transcript 4)
- DNAJB1 (DnaJ heat shock protein family (Hsp40) member B1)
- DNAJB4 (DnaJ heat shock protein family (Hsp40) member B4)
- DUSP1 (dual specificity phosphatase 1)
- DUSP5 (dual specificity phosphatase 5)
- EIF1 (eukaryotic translation initiation factor 1)
- ETS2 (ETS proto-oncogene 2, transcription factor)
- FCER1A (Fc epsilon receptor Ia)
- FOLR1 (folate receptor alpha)
- FOSL1 (FOS like 1, AP-1 transcription factor subunit)
- FOSL2 (FOS like 2, AP-1 transcription factor subunit)
- FTH1 (ferritin heavy chain 1)
- GADD45A (growth arrest and DNA damage inducible alpha)
- GARS1 (glycyl-tRNA synthetase 1)
- GATA6 (GATA binding protein 6)
- GPX2 (glutathione peroxidase 2)
- HBEGF (heparin binding EGF like growth factor)
- HCAR3 (hydroxycarboxylic acid receptor 3)
- HMOX1 (heme oxygenase 1)
- HPSE (heparanase)
- HSPA1A (heat shock protein family A (Hsp70) member 1A)
- HSPA6 (heat shock protein family A (Hsp70) member 6)
- HSPD1 (heat shock protein family D (Hsp60) member 1)
- HSPH1 (heat shock protein family H (Hsp110) member 1)
- IER5 (immediate early response 5)
- IFRD1 (interferon related developmental regulator 1)
- IGKV1-5 (immunoglobulin kappa variable 1-5)
- IL1R2 (interleukin 1 receptor type 2)
- IRS2 (insulin receptor substrate 2)
- ISG20 (interferon stimulated exonuclease gene 20)
- JMJD6 (jumonji domain containing 6, arginine demethylase and lysine hydroxylase)
- JUN (Jun proto-oncogene, AP-1 transcription factor subunit)
- KCNJ15 (potassium inwardly rectifying channel subfamily J member 15)
- KLF6 (KLF transcription factor 6)
- KYNU (kynureninase)
- LTF (lactotransferrin)
- LYZ (lysozyme)
- MAFF (MAF bZIP transcription factor F)
- MAPKAPK5 (MAPK activated protein kinase 5)
- MCL1 (MCL1 apoptosis regulator, BCL2 family member)
- MLF1 (myeloid leukemia factor 1)
- MX1 (MX dynamin like GTPase 1)
- MYC (MYC proto-oncogene, bHLH transcription factor)
- NAMPT (nicotinamide phosphoribosyltransferase)
- NEB (nebulin)
- NFIL3 (nuclear factor, interleukin 3 regulated)
- NPR3 (natriuretic peptide receptor 3)
- NR0B1 (nuclear receptor subfamily 0 group B member 1)
- P4HA2 (prolyl 4-hydroxylase subunit alpha 2)
- PCK2 (phosphoenolpyruvate carboxykinase 2, mitochondrial)
- PDE4DIP (phosphodiesterase 4D interacting protein)
- PDLIM1 (PDZ and LIM domain 1)
- PHLDA1 (pleckstrin homology like domain family A member 1)
- PIR (pirin)
- PLAUR (plasminogen activator, urokinase receptor)
- PMAIP1 (phorbol-12-myristate-13-acetate-induced protein 1)
- PPP1R15A (protein phosphatase 1 regulatory subunit 15A)
- PRKCQ (protein kinase C theta)
- PTP4A1 (protein tyrosine phosphatase 4A1)
- RAMP1 (receptor activity modifying protein 1)
- S100A8 (S100 calcium binding protein A8)
- S100P (S100 calcium binding protein P)
- SCYL3 (SCY1 like pseudokinase 3)
- SFN (stratifin)
- SIK1 (salt inducible kinase 1)
- SLC1A4 (solute carrier family 1 member 4)
- SLC3A2 (solute carrier family 3 member 2)
- SLC47A1 (solute carrier family 47 member 1)
- SLC75A1 (solute carrier family 75 member 1)
- SLC7A11 (solute carrier family 7 member 11)
- SPINK1 (serine peptidase inhibitor Kazal type 1)
- SPRR3 (small proline rich protein 3)
- SRC (SRC proto-oncogene, non-receptor tyrosine kinase)
- TARS1 (threonyl-tRNA synthetase 1)
- TES (testin LIM domain protein)
- TGFBI (transforming growth factor beta induced)
- TRIB3 (tribbles pseudokinase 3)
- TSPAN8 (tetraspanin 8)
- TXNRD1 (thioredoxin reductase 1)
- UPP1 (uridine phosphorylase 1)
- VEGFA (vascular endothelial growth factor A)

Decreased expression (63):
AQP1, ARHGDIB, ARL6IP5, CAMK2N1, CCNE2, CCNF, CD36, CDC25A, CDK1, CDKN1C, CRYBG1, CX3CR1, DHCR24, DICER1, DPYD, ERBB3, FCGBP, GJA1, GNAS, GOLT1B, HEY1, HOXA5, HOXB2, ID3, IGF1,
IGF2BP3, IGFBP5, ITGAV, KCTD12, LRRC17, MACF1, MARCKS, MGP, MLEC, MMP9, NACC2, PCNA, PEG10, PGAM1, PIEZO2, PIP, PRDX2, PRR15L, RARRES1, RASSF2, RGS5, RPS26, RRM2, SCNN1A, TCFL5,
TCIM, TFAP2B, TFPI, TGFBR2, TLE2, TNC, TNFSF10, TOP2A, TSPAN12, TUBB, TYMS, VOPP1, WFDC2

Set: BRD-K28366633_-666_MCF7_6.0_h_10.0_um
